Set: TIA1_KO_GSE54418_263_mouse_spinal cord
Species: Mus musculus (genes given as human orthologs)
Database: Harmonizome dataset GEO Signatures of Differentially Expressed Genes for Gene Perturbations
Study: GSE54418
Link: http://www.ncbi.nlm.nih.gov/geo/query/acc.cgi?acc=GSE54418
Set type: gene perturbation
Association: gene-gene associations by differential expression of gene A following perturbation of gene B
Measurement: gene expression by microarray

Increased expression (273):
ACER2, ACTA1, ADA, ADAM28, ADGRG2, ADIPOQ, ADIPOR2, ALOX5AP, ALS2CL, ANAPC5, ANGPTL4, ANO3, ANXA1, ANXA4, AP2A2, APOBEC1, AQP7, ARL4D, ARRDC2, ATP11A, ATP5MC1, BCL7C, BGLAP, BMPR1A, CACYBP,
CAMP, CAPN15, CBLC, CBX2, CCDC157, CCDC82, CCL21, CCN2, CCNA2, CCNG2, CD151, CD163, CD177, CD38, CDC73, CDK1, CDKN1A, CEBPD, CFP, CHAMP1, CHI3L1, CLCA1, CLDN18, CLEC3B, CLEC4D,
CLIP3, CMTM3, CNPPD1, COCH, COL1A1, COL6A3, CP, CPD, CPEB4, CREB3L3, CRISPLD2, CSF3R, CSHL1, CSN2, CSTF1, CTSE, CTSG, CXADR, CYBB, CYP27A1, CYP3A5, DAO, DCLRE1B, DCP1B, DCUN1D3,
DDHD2, DDIT4, DIAPH3, DIO2, DKK1, DLL4, DMRT2, DNAJC7, DPT, DYSF, ECM2, EGR2, ELOF1, EMC2, ENO2, ENTPD4, EOGT, EPHB1, ERMAP, F13A1, FGF14, FGF3, FGL2, FIBIN, FMOD,
FOXC2, FPR2, FSIP1, FUNDC2, FZD7, GABRA5, GATA1, GIMAP1, GLS, GMFB, GSTA5, GTPBP6, H6PD, HAS1, HEBP1, HEMGN, HK1, HLA-DQA1, HMGB2, HOXC10, HP, HS3ST5, HSD11B1, IDS, IGF2BP3,
IL16, IL1R1, INSYN1, IQCK, IRAK2, ISLR, ITGBL1, ITIH2, KCNA5, KCNH5, KCNJ13, KEL, KLF1, KLF15, LAMB2, LCN2, LENG9, LILRB4, LOX, LOXL2, LRG1, LRRIQ4, LSM12, LTF, LUC7L2,
LYVE1, MEFV, MELK, MERTK, MFAP4, MFSD2A, MKI67, MMP23B, MMP8, MMP9, MOXD1, MPO, MRPL13, MRPL37, MYCBPAP, MYL11, NCF4, NDUFA11, NET1, NFE2, NFKBIA, NME1, NMNAT1, NOSTRIN, NPHS1,
NR2C2, NRF1, NRL, NRROS, NUPR1, OMD, OSGEPL1, PAQR7, PCOLCE, PDAP1, PDK4, PEG10, PGLYRP1, PHYHD1, PI4K2A, PIK3AP1, PIK3R1, PLA2G3, PLAC8, PLBD1, PLEK2, PLEKHF1, PLEKHM1, PLIN4, PMP2,
POC5, POU2AF1, PPP1R3C, PPP1R3G, PPP3CA, PPP6C, PRG2, PRSS23, PRTN3, PYCR3, QRICH2, RBP4, REG1B, RGS7BP, RHOJ, RIMOC1, RIN2, RNF133, RNF17, RP1, RPP25, RYK, SACK1D, SARAF, SDS,
SERPING1, SGK1, SKP2, SLC23A1, SLC25A34, SLC25A37, SLC2A6, SLC39A9, SLC43A1, SLC4A1, SLC6A13, SLCO5A1, SMIM3, SND1, SORL1, ST3GAL6, STARD9, STX12, SUGP2, SYN1, TATDN3, TBC1D24, TEX2, TFAM, TGFB3,
TMEM117, TMEM179B, TMEM79, TMPRSS4, TNNC2, TNNT3, TRIM10, TRIM68, TRIP4, TRPC6, TSC22D3, TXNIP, UBE2C, UBE2K, VARS1, VWA8, WBP1, WDFY1, WT1, ZBTB16, ZCCHC12, ZNF365, ZNF469

Decreased expression (199):
TMEM41B, KDM2B, LRATD2, LRRTM2, FBN2, SEC61A1, PRKCG, AFG2A, NFS1, FITM1, TAFA4, PPP1R1C, SLC9B2, CROT, USF2, APOH, HOXD1, ADSS1, BRCA2, DNAJC5B, BNC2, FJX1, ADCY8, DMGDH, SERTAD1,
TRPA1, SETD4, ARPC3, JUNB, HEXB, NKX2-2, RYR1, SEC24B, PFKFB4, DBP, GTF2B, CCNL1, ANKUB1, DLGAP3, IRX1, LINGO2, RPL3L, EFCAB12, NFE2L3, S1PR4, EXOC7, E2F7, SMTNL2, CATSPERG, SERTM1,
RNF114, MYOM1, KCNF1, GJC3, MDFIC, HCCS, CPSF7, TTLL1, CHERP, KLRC1, CISD2, PRKCZ, GALNTL6, BOLA1, SLC4A5, ATF3, TIAM1, ZNF25, MLF1, ASAH1, TRMT10B, LOC101928761, SPTLC3, PHF3, SCN11A,
IL17RD, HHEX, CACNA1S, KRT34, ILDR1, KCNH7, TSPAN5, APOBEC2, TRIM54, IER2, MS4A10, GLG1, NTN3, RB1, TMEM9B, LGMN, AEBP2, IMMP1L, MTR, SELENOT, HOXD4, CKAP4, ACSM3, EFCAB7, EFS,
ERC1, TMOD4, BEX3, HJV, SOX21, CGREF1, DAG1, SLC34A3, NMB, TRABD2B, MYF6, SLC22A25, COMP, RAB7B, DUOXA1, MAPKAP1, LEKR1, MNAT1, AQP1, SLC28A3, ACP7, DOK4, PEX12, RORA, GAL,
APLNR, TMEM88, CISH, EVX1, ABTB2, TBL1X, TIA1, TLE6, CDHR1, HOXA1, TRPM1, FLNC, SMCHD1, ESRP1, PAPOLA, NINJ2, CTR9, KLHL29, RHOC, CFAP251, MMP17, IL12RB2, HK2, CHRD, SGCA,
IL27RA, CNMD, ADCY3, NACC1, GDF10, EIF5, STBD1, TRPV1, WDR54, ESYT3, PADI2, GNG8, FOS, MYLK4, DTNBP1, PEX5L, PRKAG3, MRPL17, CHDH, CASP1, C1orf53, HTRA4, LCN12, LY86, OTULINL,
AMBP, WASHC5, RPS6KL1, ASB11, KLHDC3, GABRA2, STXBP6, INSC, CAMK2G, HDAC10, RAB6B, DZIP1, DRAP1, ABCB9, CELA1, PFKL, FGF10, TCEA3, HOXC4, JPH3, TMEM45B, MKRN1, SPRR1A, ARHGAP25
